Gene list: Mmp8 KO mouse GSE22971 sample 1687
Species: Mus musculus
Database: Enrichr library Gene Perturbations from GEO
Study: GSE22971
Set type: genes differentially expressed after knockdown, knockout, mutation or overexpression of the named gene
Resource: http://www.ncbi.nlm.nih.gov/geo/

Up-regulated or higher (334):
2410002F23Rik, 2900005J15Rik, 4930471G03Rik, 4932414J04Rik, 4933402N03Rik, A830039N20Rik, Aasdhppt, Abhd3, Acbd4, Ackr1, Acot1, Adam12, Adamts10, AI467606, Ak8, Aldh18a1, Aldh1l2, Alg12, Alpl, Ankrd55, Anpep, Antxr1, Aoc3, Ap3s2, Ar,
Arf4, Bglap, Bgn, Bmp1, C1s2, Cacna2d3, Capn6, Caps2, Casp8, Catsper1, Ccdc158, Ccer1, Ccl8, Cd300ld, Cd74, Cdkn1a, Chn1, Cited2, Clec2e, Col11a1, Col19a1, Col2a1, Col3a1, Col5a2, Col6a1,
Col6a2, Copa, Copz2, Cpa3, Cpa4, Cpped1, Cpz, Creb3l1, Crnn, Cthrc1, Cxcl9, Cyb5r3, Cyp2a12, Cyp2c23, Cyp2d13, D730001G18RIK, Dab2, Dand5, Defb14, Dipk2b, Dnai2, Dnajc5b, Dnase1l3, Dpysl4, Dtx3,
Duox2, Dusp1, Dynlrb1, Ebf1, Ednra, Eif5a2, Elf3, Ell2, Entpd3, Ereg, Evx1, Fasn, Ffar2, Fgf16, Fgf18, Fgf21, Flvcr2, Fmod, Fndc3c1, Foxn1, Frmpd2, Fyttd1, Gabrr1, Gask1a, Gatc,
Gbp7, Gdf15, Gdpgp1, Gjc3, Glis2, Gm12253, Gm4553, Gng3, Gpr156, Gpr157, Grm2, Gsdmc2, Guca1a, H19, H1f6, H2-Q2, Hapln3, Havcr2, Hcar1, Heyl, Hoxd13, Ifi44, Ifitm3, Igfbp5, Igh-VX24,
Ighv1-26, Ighv3-6, Igk-V1, Igkc, Igkj1, Igkv1-117, Igkv10-96, Igkv4-55, Igkv4-59, Igkv4-68, Igkv4-80, Igkv4-91, Igkv5-43, Igkv6-15, Igkv6-20, Igkv6-23, Iho1, Il2rg, Itga10, Iyd, Kcnc2, Kcnk13, Kera, Klk10, Krt25,
Krt27, Krt31, Krt33a, Krt34, Krt6b, Krt71, Krt72, Krt73, Krt86, Krtap1-3, Krtap1-4, Krtap1-5, Krtap10-22, Krtap11-1, Krtap13-1, Krtap14, Krtap15-1, Krtap16-1, Krtap19-3, Krtap19-4, Krtap19-5, Krtap2-20, Krtap20-2, Krtap21-1, Krtap24-1,
Krtap3-1, Krtap3-2, Krtap3-3, Krtap4-16, Krtap4-25, Krtap5-1, Krtap5-2, Krtap5-4, Krtap5-5, Krtap6-1, Krtap6-2, Krtap6-3, Krtap6-5, Krtap6-7, Krtap7-1, Krtap8-1, Krtap9-1, Krtap9-20, Krtap9-22, Layn, Ldlrad2, Lgals3bp, Lin9, Lipc, Lnx2,
LOC100048884, LOC637260, Lpar4, Lrrc28, Ly96, Lyg2, Mab21l2, Maf, Map3k7cl, Meg3, Mest, Mfap4, Mid1, Mir199a-2, Mir675, Mkrn1-ps1, Mmp12, Mmp14, Mmp16, Mmp2, Mmp27, Mroh2b, Mug1, Mup2, Mup7,
Myl6b, Napepld, Neil2, Nipal2, Nkapl, Npy2r, Nrk, Nsun3, Nts, Nudt10, Or12j5, Ost4, Ovol1, Pcdhb11, Pcdhb13, Pde6h, Phex, Phldb2, Pi15, Pip5kl1, Pkd2l1, Plk5, Plod1, Plod2, Pltp,
Plxna3, Postn, Prl3c1, Prmt8, Proser1, Prr9, Prss1, Prss35, Prss44, Psmg3, Psors1c2, Ptgds, Pycr1, Ranbp3l, Rasgrp3, Rassf9, Rdh18-ps, Reg3a, Retnla, Rfx3, Rgs17, Rhov, Rhox2b, Rmp24, Rnase2a,
Rnf43, Rpp40, Satb2, Sec31a, Sec61a2, Serpinb3b, Serpinc1, Serpinh1, Setd5, Sgms2, Shoc2, Six1, Slc13a5, Slc17a8, Slc20a2, Mup1, Slc27a6, Slc35e2, Slc38a12, Slc4a11, Smpd3, Snai2, Sorbs2, Spata2, Spon2,
Sprr1a, St6galnac1, Stap2, Stc1, Steap3, Stk32b, Stox2, Tchh, Tdrp, Tesl1, Tet2, Tigit, Tlcd5, Tmprss11c, Tnfrsf10b, Tpte, Tubg2, Tyw2, Ube2n, Ubl7, Ubn1, V165-D-J-C mu, Vil1, Vmn2r26, Vps51,
Wdr64, Wdr83os, Wfdc6a, Zbtb18, Zfand2a, Zfp780b, Zfp799, Zfp84, Zmym5

Down-regulated or lower (266):
Cldn13, Cnih3, Hyls1, Akr1c19, Slc24a5, Spryd4, Zfp874b, Aplf, Haspin, Nmrk2, Spta1, Akr1c12, Rhox1, Myom2, Fbp2, Actc1, Mir151, Casp4, Xlr, Gnat1, Ifitm6, Maip1, Epb42, Cd24a, Grpr,
Ear10, H2bc6, Mpc2, Gata1, Neil3, Selenok, Foxr1, Pilrb2, Stfa2, Cyp2d40, Ltf, Ttn, Igkv8-19, Krt24, IL1F9, Hmbs, Olfm4, Or6f1, Bccip, Spag5, Rnf225, Krt222, S100a8, Retnlg, Slc9a5,
Mmp1a, Yars2, Hrh4, Ccne2, Dyrk3, 9330132A10Rik, Hemgn, Myoz1, Slc40a1, T, C130073F10Rik, Tasl, Klf1, Ms4a3, Xlr4c, Klhl30, Ube2t, Tcrb-J, Cxcr2, 8030474K03Rik, Zfp459, Gfi1, S100a9, Itgad, Pgap4,
Flacc1, Cip2a, Myh4, Asb5, Nxpe2, Slc16a5, Tox3, Cd226, Scgb1a1, Ctxn3, Mcpt8, Il18, Inhca, Tent5c, Tmod4, Mybpc2, Tspan8, St3gal5, Arid3b, Cfap126, H2ac4, Gp5, Ear1, Alas2, Ccnb2,
Ano5, H4c6, Rsl1, Dhrs7c, Anp32a, Klhl12, Itga2b, Ttk, Tmem202, Inmt, Treml1, Rhd, Cxcl13, Rpl3l, Uqcc1, Depdc1b, Sel1l3, Ear12, Chi3l1, H2bc3, Kcnmb2, Tuba4a, Dscc1, Spp2, Il5ra,
Actn3, Cldn7, Spag11a, Smpx, H1f1, Prg3, Glrx3, Mettl21e, Zc3h8, Rnf212, Ctsg, Lgals2, Cdca5, BC061237, Ear2, Stfa3, Cfap46, Nfe2, Prg2, Ca2, Zfp825, Milr1, Trem3, Dusp15, Cox11,
Rab26, Dbh, Cxcl15, Saa2, Tmem60, Tmbim7, Zfp708, Snx16, Alox12, Tmt1b, Itgb2l, Nmral1, Chil3, Kprp, Mal2, Hbb-b1, Cdca8, H2bc18, Slamf1, Ermap, Fam241a, Tspo2, Zfp951, Ccr3, Cebpe,
Aurka, Kel, Serpinb6b, Zfp975, AW209491, Lrrc2, Prl2c1, Cst6, Fbxo5, Tacr2, Fastkd2, Fitm1, Spic, Abca13, Nup37, Epcam, Csta2, Zfp354b, Adam24, Gnaz, Cd5l, Lta4h, Hecw1, Smco2, H2ac15,
Slc4a1, Prss27, Hmox1, Trim10, Or10a3m, Mki67, Mylpf, Fcna, Crtam, Abraxas1, Smim8, Lypd6, Sptb, Rhag, 9430038I01Rik, Ca1, Lce3b, Ppil6, Pbdc1, Hoxc5, Clec1b, Mmp20, B3gnt8, Zfp182, Mmp8,
Fcrl5, Tspan33, Gypa, Prss34, Lce1m, Art3, Art4, Tmem79, Ceacam10, Clec4a2, H4c18, Zfp931, Slc38a5, Lypd8l, Lsmem1, Noxred1, F5, Rag2, Cd55b, Kntc1, Tubb1, Ttr, Pbld1, Hba-a1, Abra,
Mkrn3, Camp, Snca, Cox8b, Tefm, Epx, Btbd10, Mss51, Wfdc21, Mageb18, H1f4, Lnx1, Neb, Erv3, Fam151a, BC100530
